Set: naphthalene
Species: Homo sapiens
Database: Harmonizome dataset LINCS L1000 CMAP Chemical Perturbation Consensus Signatures
Description: An aromatic hydrocarbon comprising two fused benzene rings. It occurs in the essential oils of numerous plant species e.g. magnolia. (Chemical Entities of Biological Interest Ontology, CHEBI_16482)
Set type: small molecule perturbation
Association: gene-small molecule associations by differential expression of gene following small molecule perturbation
Measurement: gene expression by L1000 assay

Increased expression (1):
- CASP10 (caspase 10)
